Organism: Mus musculus
Source: Enrichr library HDSigDB Mouse 2021
Set type: gene signatures collected for Huntington's disease research
Resource: https://www.hdinhd.org/

Genes (284):
Adam23, Adcy1, Adprhl1, Agfg2, Akain1, Aldoc, Ankrd33b, Anks1b, Ano3, Arhgap26, Arhgap31, Arhgap5, Arhgef3, Arhgef33, Armh4, Asb4, Asph, Atl2, Atp2a2, Atp2a3, Atp2b2, Atp6ap1l, B3gnt5, B4galnt3, Bcar1,
Bcl11a, Bdnf, Bean1, Bmp8a, Cabp2, Cacna1g, Cacnb2, Calb1, Calb2, Calm2, Camk2a, Camk4, Casq2, Cck, Ccno, Cd28, Cd70, Cdc20, Cdr1, Cep126, Cep72, Cep76, Cerk, Chn2, Chrdl1,
Chst7, Chst8, Clmn, Clstn2, Cmya5, Cntn3, Cntnap4, Col18a1, Col5a1, Corin, Cox4i2, Cox6b2, Cpeb1, Cpsf4l, Creg1, Cyth3, Dagla, Dap, Dbndd1, Dgkg, Dgkh, Dgkz, Dlg2, Dner, Doc2b,
Dpp10, Dpy19l3, Dusp4, Dyrk3, Ebf2, Epor, Eps8l2, Erg28, Erp29, Espn, Etv1, Etv4, Fam107b, Fam131b, Fam174b, Fam184b, Fam222a, Fam78b, Far2, Fbln7, Fbxl22, Fgd3, Fgf11, Fgf7, Foxs1,
Frmpd3, Fut2b, Gabbr1, Gabbr2, Gal3st3, Garnl3, Gas7, Gchfr, Gdf11, Gnao1, Gng13, Gp1bb, Gpat2, Gpr26, Gpr63, Grid2, Grid2ip, Grik1, Hes3, Hk2, Hmcn1, Homer3, Hpcal1, Hrh3, Htr1b,
Icmt, Id2, Igfbp5, Il20rb, Inpp4a, Inpp5a, Insyn1, Ipcef1, Itgb1bp1, Itpka, Itpr1, Jaml, Kalrn, Kcna6, Kcnab1, Kcnc3, Kcng4, Kcnh3, Kcnip1, Kcnip4, Kcnk10, Kcnma1, Kcnmb4, Kcnv2, Kctd12,
Ksr2, Large1, Ldoc1, Lhpp, Lhx1, Lhx5, Lingo3, Lrp8, Lrrfip1, Lrrtm3, Lyn, Mdfi, Mlph, Mprip, Mpzl3, Mtss1, Mycl, Myo10, Nab2, Ncald, Necab3, Nek2, Nell1, Nexn, Nlrp10,
Nog, Npr1, Nptx1, Nptxr, Npy, Nr0b2, Nsg1, Olfm3, Opn3, Ostn, Otoa, Pcdh20, Pcdhac1, Pcp2, Pcp4, Pcsk6, Pde5a, Pde9a, Pkp3, Plcb3, Plekhd1, Plpp6, Plppr5, Plxdc1, Polr3k,
Ppm1j, Ppp1r16b, Ppp1r17, Ppp4r4, Prkcg, Prkg1, Prmt8, Psd2, Ptchd4, Ptprm, Ptprr, Rab3d, Rag1, Rasal1, Rasl11b, Rbfox1, Rd3l, Rdh11, Reep2, Rgs8, Rhobtb2, Rmdn3, Rnf19b, Rora, Rorc,
Rspo3, Rtel1, Samd8, Satb2, Sbk1, Selenos, Sema7a, Septin11, Sh2d4b, Shank2, Shisa6, Slc16a14, Slc16a6, Slc1a6, Slc20a1, Slc38a8, Slc41a3, Slc5a1, Slc9a3, Slitrk4, Smpx, Spag5, Spns2, Spry3, Sptbn2,
Sptssb, Srl, St18, Stac, Stap2, Stil, Stk17b, Strip2, Strn3, Sybu, Sycp1, Syt6, Tafa3, Tex261, Tmem200b, Tmprss2, Tnc, Tpm2, Trabd2b, Trappc5, Trim62, Trpc3, Tspan11, Ttll5, Tuba8,
Ubash3b, Uts2, Wiz, Wnt3, Wsb2, Xk, Ywhah, Zbtb46, Zdhhc14

Gene list: Down-regulated Genes In Cerebellum Of ATXN1[82Q] Vs WT Mice GSE108255
Study: GSE108255
